# 24hr N-nitrosomorpholine (part 2 of 2)

Organism: Rattus norvegicus
Source: Enrichr library TG GATES 2020
Set type: genes differentially expressed in rat or human cells and tissues after a compound
Resource: https://toxico.nibiohn.go.jp/english/

Genes, continued:
Cdo1, Cyp2j3, Acbd3, Atp6v1e1, Dzip3, Ppm1d, Palld, Cherp, Sipa1l1, Krt18, Srpk2, Alyref, Med29, Atp2b2, Ift172, Them4, LOC102555644, Ormdl2, Ncdn, Txndc17, Parva, Ccr2, Prkg1, Arl8a, GM14744,
Dhx32, Tmem86a, Arnt, Gcdh, Sgpl1, Map4k5, Srgap2, Cant1, Cdyl, Calcrl, Il1rn, Hes1, Micu1, Rb1cc1, Tmem263, Rbm15, Klf6, Il2rg, Amdhd2, Nipal2, Mtmr3, Gtf2f2, Eef1akmt1, RPS3A1, B3gnt2,
Pepd, Prkaa2, App, Prr14l, Mrps27, Nfia, Noc4l, Akr1d1, Smpd3, Crtc2, Zbtb44, Fdps, Acot2, Pgm1, Rasa1, Hsd17b13, Scaf11, Agmat, Auh, Snapc2, Cyfip1, Ldlrad4, Arhgap18, Immp1l, Dmgdh, RT1-CE5,
Vegfc, Hlx, Erbb3, Adgra3, Plekha5, Mat2b, Paqr7, Plekhg3, Aen, Atosa, Tob1, Rnls, Ogdh, RPS4L, Tfpt, Tmem115, Usp1, Trmt112, Cwc27, Tmem164, Orc3, Gadd45b, Mfge8, Zfp772, Foxk2,
Bphl, Btbd10, Bmp6, Aldh5a1, Kansl3, Tceal9, Egr2, LOC102553902, Id1, C11h3orf70, Pomgnt1, Nnt, Mrpl17, Clock, Rsrp1, Lsm12, Maml2, Cmtm7, Gbe1, Cpd, Ppp1r21, Lin37, Mcm6, P2ry2, LOC100912002,
Zup1, Ranbp10, Taf1d, Nelfe, Pet100, Senp3, Eif4a3, Trim8, Pdcd10, Naa40, Tmed1, Lsm3, Synj1, Pdk2, Bcl2l2, Ccdc127, Lrp5, Tmem17, Sorbs2, Dut, Vim, Dpy30, Mreg, Atp8a1, Ube2j1,
Tuba4a, Tead3, Akap9, Homer1, Kifap3, Id3, Atg101, Pdk1, Ifrd2, Zdhhc2, Bptf, Mia, Tcirg1, Sec22a, Scly, Fam32a, F5, Rundc1, Brix1, Psmc4, Igsf5, Slc17a1, Rps6kc1, Ptgr2, Rnf20,
Slc60a1, St8sia3, Sos1, Cxcr4, B3galnt1, Syf2, Eloc, Cdk11b, Cd180, Plcl2, Nup62, Nifk, Sugp1, Mipol1, Pole, Stard13, Mcee, Tubgcp3, Ampd2, Igfbp4, Slc12a5, Cib2, Slc5a6, Srsf11, Mier3,
Rgs3, Znrf3, Tnpo2, Nipsnap1, EIF3J1, Dock5, Abitram, Tbkbp1, Dlg5, Mef2c, Sfxn4, Zc3h15, Mylip, Cstf2, Itpkc, Ptdss2, Lpcat3, Atp23, Mrpl41, Pmvk, Pdia4, Wars1, Bex3, Chpf, Fbxl5,
Lrp1, Zmiz1, LOC100911506, Gbgt1, Ppm1b, Rev3l, Cdk20, Epg5, Pls1, Atp6ap1, Lims2, Ociad2, Serpine2, Fyco1, ZFP133-PS, St3gal3, Osgepl1, LOC102556485, Hipk2, Awat1, Trim2, Cct7, Spry1, Zranb2, Sh3bgrl3,
Mettl9, Cox7a1, Eif2b2, Abcc3, Prrg4, Exoc6b, Gstm3, Myh7b, Eef2k, Parp1, Fmo5, Usp18, Harbi1, Ttc3, Cetn2, Trpm7, Ubash3b, Tfrc, Psmg3, Chd6, Faap20, Onecut2, Hibch, Ppp2r5c, Add3,
Pik3c2a, Ggcx, Ptprk, Cd300a, Ube2q2, Tmem186, Cyria, Ltbr, Mapk1ip1l, Atf7ip, Grwd1, Mgst3, Rbm38, Tcf19, Imp3, Lnx2, Tnrc6b, Mthfd1, Epb41l5, RAB11B-PS1, Pcsk9, Ift20, Cgrrf1, Taf5, Nuf2,
Rtp3, Il10rb, Sirt6, Lzts3, Fsaf1, Mettl8, Ugt2b34, Fam43a, Fastkd3, Txndc9, Acin1, Pink1, Mlxipl, Sppl2a, Pgrmc2, Qtrt1, Insig2, Tmem39b, Lman2, Tdrd3, Mllt3, Lgals3bp, Tor1b, Plek2, Gas2l3,
Rhot2, Jam3, Npas2, Anxa1, Akr1b1, Ahcyl2, Tmem69, Pon3, Lgsn, Ssx2ip, Usp14, TCPM1, Adam9, ZNF436, Trmt10b, Adm, Nop9, Sh3bp5, Gria3, FAM177A, Cdkn3, Ddx49, Ptges2, Exog, Abhd5,
Heg1, Plekhj1, Orai3, Ssu72, Ranbp2, Rpl6, Trappc12, Dmxl1, Rab40b, Siae, Anp32b, Mbl1, Gstm7, Sack1h, LOC100912093, Rnf113a2, Tgif1, Tek, Nfil3, Fhit, Glyatl2, Poc1b, Capn10, Zfp68, Cd99,
Itpr1, Pole4, Pigk, Snx15, Panx1, Slc9a9, Epb41, Nfat5, Pdlim5, Bcl3, Mrps2, Stard3nl, Eif4ebp2, Fnip2, Mterf2, Ppfibp1, Gadd45a, Polr2g, Cct8, Gde1, Lcn2, Fabp4, Nup58, Grtp1, Vps8,
Map3k4, Zfp664, Slc7a1, Phldb2, Gcgr, Cmtr1, Faxdc2, Trio, Slco1a1, Fads1, Guk1, LOC102549203, Cwc25, Rab32, Kcnk5, Ccdc125, Arsk, Plau, Fam110c, Cald1, Erc1, ELOBL, Smarcd3, Ctsz, Pus1,
Emc8, Pmp22, Rabep1, Gpr19, Aff1, Cdc23, Bag3, Agxt2, Lipa, Aco2, SUPT16, Paxbp1, Adam10, Ghrl, Wwox, Aox1, Tasor2, Ripk2, Smad7, Kiaa1671, Cyp3a18, Icam2, Adgre1, Bub3, Cobll1,
Zdhhc5, Slc27a3, Mok, Gss, Ccnc, Tm4sf4, L3mbtl3, Rps6kb1, Arfgef2, Timm13, Tox4, Clic1, Ptprb, Gpd2, Ppp1r7, Racgap1, Prmt5, Tiparp, Spon2, Efr3a, Gsta3, Shoc2, Gtf2h1, Ephx1, Rassf6,
Ctrl, Zbtb35, Ap1g1, Zfand2b, Rpl24, Abcc6, Atox1, Phospho2, Robo2, Abca3, Fars2, Btrc, Mex3d, Mir29c, Trex1, Cpsf7, Idh2, Mta2, Zfp407, Sec63, Il33, C1h9orf40, Psmb3, Birc2, Cyp3a23-3a1,
Tmem161b, Rcan1, Nipbl, Prpf38a, RGD1564480, Cux1, Ldah, Raph1, Aadac, Stradb, C13h1orf53, Cog1, Otud4, Peds1, Eef1b2, Retreg3, Actn4, Fggy, Isg15, Fermt2, Rufy3, Pclaf, Zscan21, Mrps34, Abi3bp,
Gcnt4, Eif3i, Enpp3, Atxn2, Ttc27, Ramac, Comtd1, Atp6v0b, Nme1, Acsf2, Naa60, Kank2, Rab3ip, Wdr70, Exosc7, Stxbp5, Washc4, Arhgef28, Il10ra, Ambra1, Mtf2, Arhgef37, Aldh1a7, Pex39, Flvcr2,
Irak1, Nbea, Wtap, Cdkn1b, Hnrnpdl, Tgoln2, Pacrgl, Arl6ip4, Parp6, Eif2ak1, Oxct1, Ift80, Cox18, TIC1, Slc35f6, Tsr1, Irf2bp1, Sdad1, Srp19, Polr2a, Slc26a1, Meis2, Tspan7, Nol7, Nopchap1,
Diablo, Smarca5, Nipa2, Bysl, Magi3, Nid2, Sirt4, Adgrl2, Arid1a, Rnf151, Rps27l, Esyt2, Them7, Nt5e, Zfp574, Cspp1, Eif3m, Rtcb, Cyp4a1, Tbccd1, Pdcd2, Utp6, Nudcd2, Dot1l, Penk,
Rbl2, Asf1a, Erh, Ier3, Rps11, Bbs2, Stom, Prkca, Strip1, Iqgap1, Pdcd11, Mcl1, Plxnd1, Plpp1, Ranbp6, Castor2, Scrib, Ugcg, Stab1, Myo18a, Arhgef18, Steap2, Agpat5, Agl, Mrpl35,
Ccnk, Ess2, Zfp597, Chchd3, Adgrg1, Cfl2, Cpped1, Hsd17b7, Ddit4, Stk40, Nxn, Mrpl48, Fgfbp3, Bbs4, Ap2s1, Gemin4, Utp15, Cpne3, Fancl, Plekhm2, Plekhh1, Rab11a, Grina, Pex7, Igfbp7,
Cdk5rap2, Apon, Ano7, Pdia6, Nup153, Lrrc8d, Impa2, Zbtb7b, Psmb5, Klhdc3, Pcnx1, Serpina3n, Cdc42se1, Farp2, Esam, St6galnac4, Gemin7, Mob1b, Nqo1, Pdcl3, Rexo2, Psmc2, Exo5, Rnd3, Apba3,
L3hypdh, Cnot9, Fam98b-ps1, Ppil3, Rhoc, Nadk2, Pxdn, Irf5, Man2c1, Itih2, Afm, Slx9, Cep70, Trim3, Fbxo30, Rps23, C1qtnf1, Sft2d3, Mnd1, Casp1, Psma5, Mpdz, Tfpi2, Echdc1, Nop58,
Antxr2, Coq10a, Ctps2, Pias4, Atp9a, Mrpl46, Pla2g4b, Mex3c, Ska1, Cyb561, Eif1a, Ube2g2, Preb, Il13ra2, Isg20, Parn, Os9, Tomm20, Slc25a45, Slc28a2, Naa30, Gramd4, Thrsp, Zbtb20, Ciao2b,
Fbxw9, Slc25a15, Ube3d, Stk38l, Socs1, Slc27a2, Gpt2, Rpp14, Pln, Fip1l1, Cox17, Sri, Fosl2, Adamts1, C8b, Sox4, Tnfaip2, Myo1e, Washc3, Lrrc57, Mrpl58, Naa16, Rnf125, Cnot12, Timp2,
Fyn, Slc35a4, S100a13, Mad1l1, Mak16, Avpi1, Man1a1, Nxf1, C7h19orf25, Filip1l, Ca3, Lipc, Atad3a, Kdm3b, Tmem68, Parp16, Hgh1, Glrx3, Tafa2, Alcam, Trim47, Myo1b, Nup43, Zfp213, Tc2n,
Myo1f, Tec, Pparg, Epb41l1, Ank3, Hyal2, Dynlrb1, Grk2, Sema4a, Psmd1, Dusp12, Ube2k, Focad, Clk3, Mid1ip1, Abca8a, Kbtbd2, Tacc3, Lmo7, Tmem234, Micall2, Lrrc47, Tfdp2, Gja4, Slbp,
Acsl4, Nif3l1, Nrcam, Setd4, Etv1, Ptgr1, Ifitm2, Nmi, Frmd8, Psd3, Lsm8, Mat1a, Gtse1, Cltb, Fbn1, Btg3, Gbp2, Wdr53, Mertk, Rpl37a, Xkr8, Tspo, Cnot6l, Samd8, Mapre1,
Mmut, Tlcd3a, Eif3f, RGD1311745, Mef2a, Bud23, Fnip1, Mdp1, Insig1, Dcaf10, Gatb, Sectm1b, Cpt1b, Smpdl3a, Sdha, Thumpd3, C2cd2, Psme4, Sys1, Tmem245, Slc48a1, LOC102554630, Ripk4, Tubb3, Pigy,
Mrpl52, Bmp2k, Decr2, Sdr42e1, Tssc4, Rfc4, Acsl3, Ablim1, Senp7, Ebi3, Ralgds, Sfmbt2, Dcaf11, Zfp148, Myrf, Cnot11, Ctsl, Exosc8, N4bp2, Pnkd, Aktip, Nat2, Ubl7, Abcb9, Golga7,
Il18bp, Mmp19, Rab20, Strn4, Rxra, Ccdc17, Krr1, Dnajc7, Myo5b, Perp, Hnf4a, Clec4a1, Gtf2b, Adh1c, Cptp, Gmnn, Cryl1, Eef1d, Dcun1d2, Agfg2, Iqsec1, Zfp777, Gstm4, Sema4g, S1pr1,
Tomm22, Ncoa7, Tfpi, Aldh1l2, Arhgef26, Prpf4, Nim1k, Tap2, Efnb1, Cmss1, Rhob, Ganc, Gmcl1, Hspa4l, Wdfy2, Arsa, Slc45a3, Myadm, Nmrk1, G3bp1, Coxfa4l3, Rhpn2, Cyp2a1, LOC100910424, Gar1,
Ubqln1, Rt1-ec2, Fam110a, Slc50a1, Dph3, Bpgm, Atp9b, Ackr3, Orai2, Ceacam1, Slc25a3, Cep104, Klf4, Topbp1, Rnf227, Exosc9, Psmd12, Zscan5b, Dcxr, Nek7, Tbc1d8b, Pxk, Brd10, Lss, Uqcc1,
Arhgap9, Tle1, Cd82, Dpm2, NUDT10, Rab11fip1, Gna14, Asl, Dnajb1, Rcn1, Wrn, Sike1, Ikzf5, Thnsl1, Rpl22, Tut7, Pdrg1, Jarid2, Lix1l, Hps6, Rhbdf2, Cox15, Rbms3, Cyp2d3, Tomm6,
Sez6, Lepr, Frrs1, Fam193a, Ecpas, Map3k8, Dhrs3, Nags, Tnfaip1, Khdc4, Depdc1b, Eeig2, Kyat3, Reep3, GM7935, Qng1, Dapk1, Elp4, Hebp2, Gamt, Ranbp17, Mbnl1, Pde4dip, Dlgap5, Qsox2,
Mmd2, Cth, Ces1c, Rbfox2, Ankhd1, Prpf39, Eprs1, Mrps28, Kank1, LOC100911038, Pfdn5, Arl14ep, Ftsj3, Cyp2c23, Ptpn3, Sertad3, Arl6ip5, Ctnnbl1, Baiap2l1, Vnn1, Xrcc4, Mccc1, Med17, Nmnat3, Akip1,
Edn1, Fntb, Lmnb1, Zfp703, Epha10, Nmd3, Bdh1, Slc5a1, Ndufaf7, Mterf3, Dpy19l1, Rybp, Col13a1, Akap12, Hmgcs1, Nit1, Nde1, Mitd1, Cxxc5, Card9, Nectin2, Slc66a2, Mrm2, Ddx10, Naa10,
Bcap29, Lgals3, Eogt, Slu7, Enpp2, Zhx2, Pnn, Phf14, Galk2, Nras, Plbd1, Gars1, LOC100910237, Zfp451, Rpl19, Icam1, Dnajb5, Kiaa1958, LOC102549942, Nr3c2, Rasgrp3, Pdcd4, Upf2, Ifit2, Grpel1,
Adra2b, Ube2g1, Amy1, Dcaf8, Msmo1, Tmem203, Fbxo8, Nectin3, Parp4, Fxyd6, Sptbn1, Cdh11, Wdr74, Ccdc59, Nr1i2, Trappc11, Rab5if, Ube2f, Ptprf, Ppox, Vill, Zfta, Grhpr, RNASET2A, Reep4,
Tshz2, Dus4l, Abcc2, Yipf3, Tut4, Grpel2, Ifitm3, Tmbim4, Paqr9, Mpg, Mpzl1, Cmklr1, Tor2a, Slc4a11, Parp12, Jak3, Klf11, Clec12a, Capza1, Slc6a9, Camk2n1, GM50478, Itsn2, Vma12, Fpgt,
Psmb9, Kctd5, Slc12a4, Tra2a, Snx6, Ddx21, Prkcb, Map7d1, Clpp, Capn2, Usp36, Tusc2, Eepd1, Phlpp1, Pals2, Vps13a, Ptdss1, Tet3, Pyroxd2, Zfp212, Ppp1r9b, Clpx, Nob1, Snapc3, Morc3,
Pgap6, Cblb, Slc6a12, Blcap, Ube2h, Enc1, Sfxn3, Synpo, Anxa2, Gas5, Aldh1a1, Slc6a13, Clec7a, Tbc1d8, Rpa1, Ccnb1, Thada, Ints5, Rsf1, Dbr1, Arrdc4, Slc38a10, Spic, Necap1, Snx7,
Chm, Snx14, Smn1, Tmem260, Mrps7, Tm2d3, Anxa7, Cep41, Polr2f, Psmc1, Hnrnpd, Itgav, Lrg1, Zfp933, Nfkbiz, Sigirr, Cdkl2, Ptpra, Dram2, Bub1, Ccna2, C1h10orf88, Mgat2, Cxcl13, Rnase1l2,
Ciz1, Prpf38b, Suclg2, Zswim8, Zfp207, Mrc1, Jtb, Map3k11, Trim33, Cenpk, Cotl1, Hmmr, Asb5, Ocrl, Pdgfa, LOC100913005, Ces1d, Tshz1, Lman1, Slc25a21, Unkl, Immp2l, Ankrd17, Paox, Prdx6-ps2,
Myo1g, Golm1, Ttpal, Prorp, Stard4, Riox1, Pop7, Hhip, Sin3b, Tagln2, RT1-Da, Apol7a, St14, Spidr, Rhobtb3, Josd2, Itga7, Tmlhe, Pkn2, Sumo2, Hnrnpf, Zfp688, Apbb3, Slc17a2, Dock7,
Mkln1, Clybl, Pgf, Casp8ap2, Ro60, Llph, Scrn3, Lancl2, Canx, Usp9x, Wdr73, Stxbp6, Catsperz, Pfdn4, Ppie, Ppic, Coil, Arpp19, Zfp36l2, Kntc1, P2ry10b, Lemd2, Slc19a2, Aftph, Gpn3,
Per3, Polr1g, Ino80e, Nxpe2, Ihh, Gas2l1, Fbxo4, ZFP750, Sbf2, Slc41a1, Trmt1, Ppard, Rragd, Atp6v1b2, Riok2, Slc39a8, Mrtfa, Pcbp4, Timm8a1, Arhgef11, Prkaca, Ift74, Mrpl50, Fbxo33, C1galt1,
Eif2s2, Med14, Pno1, Ywhaz, Myo6, Egr1, Zfp672, C4bpa, Slc7a6os, Syap1, Ferry3, Sulf2, Napsa, Epb41l2, Taf12, Dusp18, Mrpl51, Abcc8, Cd83, LOC100912602, Ccdc97, Optn, Itgb2, LOC102546992, Vps37a,
Zfp219, Dym, Atp6v0c, Armc5, Afg2b, Rapgef2, Ch25h, Hivep1, Dusp2, Hs2st1, Bcar3, Frk, S100a16, Sik1, Btg2, Ddx42, Eif1ax, Chrd, Ppp2r5a, Nkiras1, Spata13, Dis3l2, Sars1, Cdk9, Ces1e,
Ptprj, Smyd3, Lrba, Psma2, Cilk1, Clcn5, Kifc1, Abracl, Dnajb2, Rmp24, Prr13, Cyp2c22, Mrpl49, Ube2e3, Rxrg, Clasp2, Bad, Alkbh3, Slirp, Abraxas2, Renbp, Sem1, Bltp1, Hook1, LOC102556004,
Cd86, Dtwd2, Socs7, Tcf7l2, Cnnm3, Ndrg1, Sass6, Neto2, Narf, Ubac2, Usp34, Ccdc120, Smim29, Slc16a12, Cstf3, Rgs16, Pcsk6, Tollip, Plk5, Slc35a3, Mtor, Pld1, Rps15a, Zcchc3, Slc25a33,
Aldh6a1, Atxn7l1, Tango6, Adprs, Mmp23, Cdkn2c, Serinc5, Arhgdia, Wbp4, Ube2q1, Mrpl57, Lrig1, Scn1b, Cdc34, Cish, MFSD4B, Ubxn2a, Map7, Samsn1, Sik3, Mtus1, Csf3r, Fxyd5, Trafd1, Dsc2,
Rnf6, Serpinb6b, Cdc50b, TMEM167, Fasn, Pafah1b2, Exoc6, Prelid1, Slc25a16, Nsun5, Sfr1, Tnfrsf1b, Mdm4, Scarb2, Rnf166, Fnbp4, Map1s, Churc1, Ero1b, Tfe3, Vhl, Skap2, Svop, Nav2, Pemt,
Ccnh, Dpp7, LOC102556093, IGHM, Xrcc5, Pop4, Pth1r, Tgfbr1, Accs, Wars2, Large1, Emg1, Tbpl1, Rad52, Itm2c, Rbm6, Prpf3, Slc66a1, Tlk1, Syncrip, Atosb, Pycr2, Gck, Gzma, Dph1,
Rasa3, Snrnp48, Creld1, Xpot, Lmnb2, Lsr, Cd2bp2, Smndc1, Ccdc91, B4galt3, Kin, Tsn, Zmat5, Tyw2, Tril, Ppp5c, Gtf3a, Cirbp, Vma22, Ubr2, Hsp90ab1, Poglut2, Washc2c, Sil1, Sptssa,
Myh10, ALDR5, Mcts2, Fbxw8, Gnat2, Nudt5, Scarb1, Trmt2a, Spry4, Morf4l2, Cyb561a3, Tslig2, Mical3, Sh2b1, Iah1, Per2, Clcn3, Arhgap42, Ccdc3, Ssr3, Rrp1, Fgfr2, Psmd4, Khsrp, Naa12,
Ppm1g, Tars2, Elk4, Col4a5, Nrip1, Scfd1, Polr2k, Ergic1, Hsd3b1, Akirin1, ST7-OT3, St8sia1, H1f10, Vsig10l, Nop14, Tbrg4, Pgghg, Ypel2, Bhlhe22, Sacm1l, Jund, Mphosph10, Insr, Bicral, Plaat5,
C10h1orf35, Pabpn1, Laptm5, Dag1, Nap1l5, Agmo, Gart, Fhip1b, Bloc1s2, Crybg2, Sh2b3, Zfp958l1, Upp1, Hmox1, Huwe1, Hps1, Jak1, Rai14, Gnpda2, Thoc5, Kat2a, Wwp1, Pls3, Tubb1, Il1b,
Pla2r1, Ube2v2, Tnfaip8l1, Cenpq, Lsm4, Rps5, Arsb, Vti1a, Spag9, Chmp1a, Flii, Pbx3, Slc16a10, Hsf2, Tgm1, Chd9, Ttk, Dars1, Tbk1, Sap30l, Cdk12, Nmral1, Fmo3, Cyb5r3, Acsm2,
Rfxap, Cdr2, Bak1, Ptpn23, Lrpprc, Cc2d1b, Gdf15, Cdk1, Psma7, Glyat, Cyp17a1, Srsf10, Ripk3, Mafg, Tmem106a, Xpo7, Hnrnpa2b1, Nle1, Stk17b, Sec31a, Fmo1, Upf3b, Utp14a, C1h19orf12, Ccl7,
C18h18orf54, Cep170, Pias1, Tmtc3, Mfsd6, Efna5, Agtr1a, Rrp8, Crls1, Lhpp, Pms1, Ube2o, Tgfbrap1, Rnf139, Txnrd1, Rbm34, Sesn3, Igsf10, Qpctl, Atg7, MFSD14A, Abhd10, Hdgfl3, Sertad1, C5ar1,
Pdlim7, Igf2bp3, Acot9, Letm2, Gatm, Aif1, Get4, Camkk2, LOC100911914, Steap1, Hmgcs2, Coq7, Slc2a6, Dck, Cyb5b, Ccng2, Hbegf, Slc13a5, Pwwp2a, Acadm, Zyg11b, Emc6, Pnpla8, Dtx3l, Cops9,
Net1, Trappc14, Smarce1, Mnat1, Ccdc149, Dnlz, Cry1, Pde12, Bmal1, Lama2, Sde2, Fmo4, Xtbd1, Clec4a2, Tasp1, Rrp7a, CGCT, Zfp511, Zfand1, Zfand3, Cdca4, Rnf128, Prkar1a, Tspyl1, Gsk3b,
Usp19, Itgb5, Mttp, Abcf1, Ube2s, Naca, Kdm8, Ddx31, Foxa1, Tmem43, Gstz1, Aspa, Apex1, Uri1, Otub2, Ccdc124, Ston2, Rabl2, Pam16, Adrm1, Jmjd6, Coro7, Bin1, Rnf114, Cdadc1,
Pigz, Cdc20, Rbfa, Steap3, Slc10a3, Trib3, Sirpa, Shank3, Sergef, Zkscan1, Nfix, RGD1309310, Eif1-ps3, Slc22a25, Ogfr, Itpr2, Usp48, Khk, MTERF1A, C7h8orf33, Fer, Mcm3ap, Ythdf1, Arid5a, Msto1,
Pcna, Cap1, Eme2, Lin7c, Afdn, Hsdl1, Aplnr, Ccar1, Sdc2, Cygb, Igfals, Metap1d, Sult1c3, Ptrhd1, Mllt10, Nsdhl, Acot7, Cnot1, Plce1, Kcnj8, Mcat, Fam168a, Snx2, Amz2, Mapk1ip1,
Zpr1, Tmem120a, Cyp39a1, Albfm1, Ntng1, Cntln, LOC102552343, Rac1, Map4k3, Vipr1, Slc49a4, Inhbe, Gpm6a, Hacd2, Osbpl8, Coq10b, Shcbp1, Chdh, Mvk, Fosb, Usb1, Picalm, Tex30, Aebp1, Wdr46,
Rabggtb, H2AW, Wdpcp, Fkbp9, Sap30bp, Gatad1, Cers6, Edem1, Wsb2, Snx10, Abcc9, Glt8d1, Ssh2, Oga, Nudt4, Fubp1, Crip1, Rictor, Aaas, Mdh1, Prkrip1, Ccdc66, Rps6ka5, Chmp2a, Rasal2,
Tdg, Pmepa1, Csrnp1, Cab39l, Slc10a7, Dtd1, Dcaf15, Prelid3b, Srgn, Pola2, Rusf1, Klf10, Ticam1, Acaca, Aldh9a1, Prdm10, Lynx1, Hacd1, Prodh1, Cep152, Bcdin3d, Peli2, Retsat, Gse1, Eaf1,
Zfp764l1, Dnttip1, Ruvbl2, Stau2, Rnf213, Ttc23, Lin7a, Cct2, Cimap1b, Guca1b, Rere, Adcy4, R3hdm2, Cds2, Cc2d2a, Vps36, Socs5, Rnf144b, Ppp2r1b, Cd300c2, Slc27a1, Esrrg, Cst7, Zfp347, Nab2,
Tbc1d14, Gbf1, Cast, Cib1, Kiz, Echdc3, LOC501038, Khnyn, Garnl3, Ctnna1, Atp6v0e1, Gprasp3, Atg5, Dnase1l3, Mzt1, Rbks, Zfp420, Commd2, Tmem192, Trmt10c, Pcm1, Kbtbd3, Zcrb1, Itpka, Dcn,
Mrpl43, Tcp11l2, Rps16, Ywhab, Wasl, Rpl23, Ube2j2, Adarb1, Acad9, Crebrf, Ints6, Rem2, Mcrip2, Xpo1, Smyd5, Efna1, Mrpl40, Alox5ap, Exosc4, Gng12, Maf1, Rpa2, Lpl, Dnajc5, Hapln3,
Bet1l, Polr2c, Foxa3, Necap2, NAIP3, Cct3, Afg1l, Ddah1, Extl1, Ppp6r3, Inhba, Ucp2, Pdzd11, Il36b, Ndufaf4, Synm, Me1, Plcxd2, Cenpe, Sf3b5, Ivd, Cdca2, Ncapg2, Arfip2, Cidec,
Sgcb, Rab30, Tmem150c, Klhl22, Wdr45, Chordc1, Dram1, Gas2, S100a8, Nfyc, Tfam, Inppl1, Gna12, Ggct, Zfp655, Snrpd1, Fhip2b, Cxcl14, LOC100912151, Isy1, Pofut2, Cd48, Gpatch2, Ago1, Pitpnm1,
Ercc6l2, Erg28, Sltm, Thoc7, Epcam, Pkdcc, Fbxo45, Lhx2, Cstf2t, Ndrg2, Inhbb, Serpina4, Ankrd13d, Zfyve21, Srrd, Atp2c1, Rmc1, Usp28, Pum1, Mrpl9, Drgx, Gnb1, Tpp2, Hmcn1, Osbpl9,
Pagr1, Tbc1d10a, Brk1, Lst1, Ccdc9b, Tiprl, Chtf8, Oser1, Adar, C1h19orf33, Nsmce1, Abraxas1, Mcu, Hcls1, Vezf1, Zbtb9, Sema5a, Mims1, Rpl12, Kctd3, Slc29a1, Sult1c2a, Pdcd6ip, Zfp580, Slc1a4,
Nek6, Tpm4, Tmx3, Rpusd4, Pard6b, Smim1, Inpp1, Fam53c, Rrm1, Colec12, Pbrm1, Paip2, Arpc1a, Slc25a12, Klhdc7a, Opa1, Rnf181, Abhd13, Mis18a, Abhd4, Nat8f5, Sgca, Agfg1, Mrps30, Akr1c3,
Zyx, Tmem80, Otud1, Cpsf2, Atxn7, Arhgef19, Peli1, Kif13a, Pgs1, Pip4k2c, Rasd1, Plk1, Scamp4, Rnf169, Zgpat, Tle2, Ppp1r11, Zfp846, Kifc2, Adtrp, Fxr2, Stt3a, Fbxo9, Zswim6, Slco2a1,
Oxr1, Ccdc112, Paxx, Stx11, Dclre1b, Ppp2r2d, Cct5, Cdkn2aip, Rars2, Rnf41, Usp38, LOC102551473, Mindy3, Rell1, Appl2, Ptgs2, Hykk, ZMIZ1OS1, Tmem97, Pnpla7, Fam89a, Dus1l, Tirap, Yeats4, Gpbp1,
C8a, Xpnpep2, Ednra, Slc25a29, Kiaa0586, Ralgps2, LOC100912305, Snn, Timp3, Armc9, Myo1d, Neurl3, Csnk1d, LOC102546766, Utp11, Snrpd2, Zfyve27, Rmdn2, Ercc8, Sgms1, Cebpb, Nup210, Fdft1, Tex2, Abcg2,
Usp32, Armc10, Prmt7, Map3k6, Cd276, Smim14, Tmem185b, C8h11orf65, Id2, Plg, Rnf8, Smim20, S100a11, Ap3b1, Nr3c1, Minpp1, Mylk, Niban2, Adam15, Lyst, Fgfr1op2, Tlr2, Pxylp1, Cdk2ap1, Ttc7a,
Cxcl2, Cmas, Dffa, Kdm7a, Zfp292, Lonp2, Gmfb, Srfbp1, Tmem67, Etl4, Rfx7, Rps15, Srbd1, Phlda2, Asb3, Lmna, Cd9, Eri3, Ppp1r10, Mrps18b, Zfp410, Fam204a, Amn1, Mapkapk3, Rps13,
Cluh, Mrps9, Cnot2, Crebbp, Ppm1k, Ttc36, Naa20, Csnk2b, Efl1, Cstb, Avpr1a, Smarcd2, Ca14, Dcun1d1, Ccny, Wdr12, Tcta, Eloa, Resf1, Chpt1, Eci3, Tmem222, Ggps1, Gkap1, Mast4,
Rarb, Luc7l3, Hltf, Slc35d2, Zcchc10, Ints15, Rpl27a, Meis1, Alas2, Col5a2, Cd47, Cnot6, Hjv, Cdc73, Xrn1, Sp140, Slco1a6, Itfg1, Serf1, Tcp1, Ppm1h, Slc22a7, Pfkfb3, Gpx2, Cop1,
Nckap1, Cdk14, Smg5, Abhd14b, Yipf1, Atp1b3, IRGM1, Dbnl, Zwint, Rtca, Jmjd1c, Atp6v0e2, Msh2, Mocs2, Hspa1a, ZNF35, Gramd2b, Gnpnat1, Tmcc3, Rreb1, Rcan2, Spsb1, Nedd4l, Brf2, Klkb1,
Usp47, Ddx39a, Utp3, Fkbpl, Tp53rkb, Pbk, Smg6, Srsf6, Ddx27, DYNLT1A, Daxx, Ptpn6, Tst, Ptprs, Abtb1, Nol9, B3glct, Nrbp2, Mrpl47, Ap1m1, Prkcd, Abcg5, Ints2, Cd40lg, Erp44,
Ehhadh, Zbtb7a, Mybl1, Ptger3, Cldnd1, Cipc, Ptpro, Snap29, Pphln1, Sac3d1, Slc13a2, Slc6a8, Nsmf, St3gal6, Rbm22, Secisbp2l, AMD2, Fam20c, Yars2, B4galt5, Selenow, Tm2d1, Myd88, LOC102554695, Slc10a2,
Kif20a, Dipk1a, LOC102549726, Kctd15, Smim3, Nudcd3, B4galnt1, Bmf, Junb, Atad2, Trip6, Tm7sf2, Abcg8, Pcgf1, Lman2l, Nanp, Zc3h12a, Fzr1, Zfp568, Tbl1x, Bet1, Hdac1, Csnk1e, Ccnd1, Eif4h,
Zswim1, Slc4a1, Otc, Etfdh, Zfp654, Kalrn, Itga1, Blzf1, Fzd6, Smtnl2, Ccl24, Shf, ZFP862-PS, Ubr5, Zfp770, Pick1, Pin1, Zmym5, Nedd8, Nol11, Actr1b, Taok3, Cdip1, S1pr3, Alg14,
D2hgdh, Podxl, Kif16b, Luc7l2, Bbs9, Klhdc8a, Odf2l, Abcf2, Hnrnpa1, Nt5c3b, Fads2, Prr5, Hyou1, Appl1, Fndc4, Ap3m2, Cttn, Cryzl1, Ibtk, Rap2b, Rita1, Nat8f4, Rnmt, P4ha1, Tmem87a,
Evi5, CBM2, Rpl14, Plpp3, LOC100909675, Asph, Abca2, Kctd11, Itpk1, Rab13, Aebp2, Herpud1, Il15, Tgs1, Fabp12, Ube2c, Arpc1b, Emilin2, Rgs2, Abat, Nupr1, Dpys, Traf7, Uvrag, Zzef1,
Lsg1, Nufip1, Nos1ap, Tfb2m, Ldlr, Fam76a, Klf9, Rfx5, Sorbs3, Srp14, Ublcp1, Fbxo22, Col18a1, Mzt2, Ddx17, Cert1, Ppp1ca, Atrx, Manba, Tnrc6c, Klhl13, Rora, Map2k5, LOC102553701, Tmem252,
Itga9, Slc38a9, Nfya, Oaf, Sdhaf3, Zscan12, Itgb1, Nudt9, Cnih1, S100a14, Lxn, Lcp1, Slc39a6, Rps3, Ppme1, Idh1, Acot12, Tbc1d13, Itgal, Zfp704, Arl13b, Iqgap3, Psmg4, Nsd3, Slc16a6,
C1h19orf48, Ybx3, Tbc1d22a, Fam98a, Atf3, Tomm7, Sephs2, LOC100911627, Akap7, Lmbrd1, Rbbp6, Aldh3a2, Ywhag, Coro1a, Atg12, Hgd, Tubb4b, Zfp57, Clic2, Hypk, Gpx8, Tmem135, Ldlrad3, Helz, Cmpk2,
Hdac11, Slc8a1, Pcsk5, Atp6v1h, Med10, Hyls1, Rrp12, Lsm1, Bst2, Phf23, Lyrm9, Dlg1, Rnf13, Cryab, Tead1, Thyn1, Efna4, Ppp1r8, Sh3gl1, Cyp26a1, Emd, Stn1, Rbm10, Trappc8, Dkk3,
Uggt1, Rc3h1, Bbox1, Ccpg1, Larp1b, Akt2, Map3k20, Slc3a2, Dhx9, Ubqln2, Nufip2, Ei24, Rrp15, Eif4g3, Eny2, Lin54, Tusc3, Magee1, Acvr2a, Ap1s2, Snrnp70, Rtl6, Tfip11, Nudt14, Srrm2,
Micu2, Acvr1, Atp1a1, Mplkip, Atrnl1, Dnajc13, Edil3, Clec10a, Ints4, Npdc1, Rragc, Rpn1, Nucleolin, Znhit3, Znhit2, Cklf, Pla2g1b, Plpp2, C1qbp, Fxr1, Wdr43, Lmf1, Pttg1
